# BRD-K88510285_B675700.cdx_NCIH2073_6.0_h_0.04_um

Organism: Homo sapiens
Source: Harmonizome dataset LINCS L1000 CMAP Signatures of Differentially Expressed Genes for Small Molecules
Set type: small molecule perturbation
Association: gene-small molecule associations by differential expression of gene following small molecule perturbation
Measurement: gene expression by L1000 assay

Increased expression (91):
MERTK, IDO1, THBS1, CXCL2, TSC22D3, SLC3A2, CKM, LRRC15, TARP, COL1A1, NFIL3, KLK5, SELENOP, P4HA2, TXNIP, SLC1A3, CLU, CD40, PHGDH, COL8A2, DIXDC1, PCP4, CCL2, TPM4, XIST,
MLLT11, MMP9, PLXNB2, CHAC1, 1060P11.3, ZBED2, CALD1, ASNS, CXCL3, GBP1, MAN2A1, DST, FKBP14, EAPP, COL10A1, ZNF91, CXCL9, SERPINA1, CADM1, DPT, SCGB2A2, APOBEC3B, KRT15, BAG3, HLA-DQA1,
COQ8A, MB, MAP7, ATF3, ASS1, DGKA, ZNF430, ARG2, GADD45A, CRYAB, ITPKB, MICALL1, FXYD3, THY1, DDIT4, CLIC4, MAOB, PELI1, CILP, SLC1A4, DNAJB1, HSPA6, SERPINH1, CDKN1A, TBX3,
CXCL13, PEG3, SLC7A11, ACTA1, NID1, SERTAD2, TARS1, HSPB8, COL11A1, VTCN1, NQO2, LTF, GABBR2, HMOX1, COL5A2, YBX3

Decreased expression (69):
TFPI2, DOK4, MECOM, PLIN2, NETO2, FRZB, PGD, IMPA2, TLE1, AKR1C2, IDI1, RBP1, GPRC5A, PXMP2, SIGIRR, FIS1, GPRC5B, PLK1, AKR1C3, GPX2, UCHL1, PLBD1, ALDH3A1, POLD4, LGALS1,
CDC20, GNAS, FGB, PTCH1, TM4SF4, PDGFA, AKR1B10, WEE1, DEFB1, GRIA2, RNH1, RPP25, IFITM1, CCND1, SERPINE2, NR2F2, CCNA2, JPT1, SEPTIN9, TGM2, AKR1C1, LGALS4, CRIP1, SMAD3, TXNDC9,
SLIRP, SLC3A1, HPGD, PNMA2, TM4SF1, CCNF, MGLL, SERPINB9, CENPA, CXCL14, KIF20A, ARHGEF10, ATG3, IGFBP3, IMPDH2, SRGN, OLFM4, CYBA, FXYD2
